Gene set: A 967079
Species: Homo sapiens
Database: Enrichr library Proteomics Drug Atlas 2023
Set type: proteins whose abundance changes after treatment with a compound
Resource: https://www.nature.com/articles/s41587-022-01539-0

Up-regulated or higher (145):
ZGRF1 TSPAN3 SGSH RAD51D DENND5B ZMYM5 MAPK14 TTLL4 LANCL3 IFT70B HYKK GREB1 EMC10 ATXN7L2 CERS4 INPP4B SEMA6B RWDD2A CMC4 SEMA3B WDR54 LRRC8B OGG1 PIGX NECTIN3
GLB1L2 CENPM RAB36 ERVMER34-1 PHLDB3 PLEKHG6 XRCC2 RBBP9 S100A5 KMT2C CARNMT1 PAQR7 PLD1 NUDT6 TADA2A G2E3 VSNL1 PRAME PLA2G6 VGF PRDM16 PECR ZC4H2 HOXA7 CABLES1
SKP2 ZNF776 RNF135 SBNO2 ABRACL AFG1L ANKRD12 COX10 BPTF MAP2K5 FZD1 DTX2 ADCY9 DOHH SETD9 FANCC LAMP2 ALK STEAP2 ARL4A CAV2 WWC3 JPT1 PLXND1 SLC26A2
ZNF483 OGDHL RXYLT1 EPHA5 MKS1 TCTN2 PMS1 ZBTB39 NCSTN COQ7 POLQ WDFY3 FCHO1 CNTNAP3 CDK10 INHBA COMMD5 ING5 SPRYD3 PRMT2 FGFR1 OSCP1 SNTB1 DCAF4 IER3IP1
JMJD8 SCARA3 ATE1 EIF2B4 CYP24A1 SLC25A44 AP1S2 F10 SEPTIN3 NDFIP2 SOX4 SYTL2 RNF26 FAR1 ITFG2 CD320 TSTD2 YBX3 ZBTB44 PHF13 ACP6 KBTBD7 SLC1A3 MT1F M1AP
AKNA TMPPE IL13RA1 MAN2A2 VWA1 MBD4 EYS APEX2 ZDHHC18 SH3YL1 EED NF1 CYTH1 CERCAM ACTR3B PIAS3 IER2 SAYSD1 SLC27A3 LSM5

Down-regulated or lower (147):
ABHD17A, ABHD18, ADCK1, ADCK5, ADGRF1, ADGRL1, AGPAT4, ANAPC16, ANGPTL4, ANK2, ANKRD54, APBB1, ARHGEF10L, ATMIN, ATP2A1, ATXN1L, AZGP1, B4GALT2, BAIAP2, CASZ1, CCDC32, CD40, CDK19, CDK3, CEP290,
CHRD, CLASP1, CRELD2, CTIF, CYLD, DDAH2, DISP1, DOCK11, DPYD, DXO, E2F3, EGR1, EIF3C, ELL2, FAM110C, FRS2, FSTL1, FXR1, GALNT5, GAS6, GID8, GPBP1L1, GPR107, HELQ, HKDC1,
HPCAL1, HSF2, HSH2D, HYPK, IFT43, IGFBP5, INVS, IRF7, IRF9, KDELR3, LGALSL, LTN1, MARK4, MBOAT2, MCRIP2, MEX3A, MFAP3, MID1IP1, MKRN3, MORC4, MRC2, MT1E, MT1X, MT2A, MYH1,
MYH15, NAA20, NDRG1, NFE2L1, NIPSNAP3A, NUCB2, OPA3, OSBPL1A, PBX3, PGPEP1, PIP, PKHD1, PLA2G12A, PLEKHG1, PNKD, POLR2M, PPP2CA, PRKCH, PRKX, RAB33B, RADX, RAET1G, RAMAC, RETREG2, RFFL,
RNASEL, SBSN, SEMA4G, SERPINE1, SERPINI1, SH3BP5L, SHKBP1, SIKE1, SLC11A2, SLC20A1, SLC35C1, SMARCD3, SPRED2, STC2, STMN2, SYNGAP1, TCEAL8, TCF19, TCTN3, TECPR1, TET3, TLE5, TMEM64, TMOD2, TMSB10,
TNFRSF12A, TOR4A, TPM4, TRIM23, TSPAN31, UBE2G1, UBTD1, VPS26C, WARS2, YEATS4, YIPF4, YPEL5, ZBTB17, ZDHHC21, ZFP36L1, ZIC2, ZNF3, ZNF346, ZNF436, ZNF544, ZNF670, ZNF777
